CRCGN009_HEPG2_24H:H23
Homo sapiens, Harmonizome dataset Carcinogenome Chemical Perturbation Carcinogenicity Signatures

tegafur 1.3 um perturbation at 24 h in HEPG2 (Carcinogenome)

Set type: small molecule perturbation
Association: gene-small molecule perturbation associations by differential expression of gene following small molecule perturbation
Measurement: gene expression by L1000 assay

Increased expression (20):
- AMDHD2 (amidohydrolase domain containing 2)
- SFTPB (surfactant protein B)
- SYNE2 (spectrin repeat containing nuclear envelope protein 2)
- MYLK (myosin light chain kinase)
- INPP4B (inositol polyphosphate-4-phosphatase type II B)
- PNKP (polynucleotide kinase 3'-phosphatase)
- DYNLT3 (dynein light chain Tctex-type 3)
- RRS1 (regulator of ribosome synthesis 1)
- NFATC4 (nuclear factor of activated T cells 4)
- TEX10 (testis expressed 10)
- CYCS (cytochrome c, somatic)
- SCRN1 (secernin 1)
- PMM2 (phosphomannomutase 2)
- JADE2 (jade family PHD finger 2)
- GPATCH8 (G-patch domain containing 8)
- MAPKAPK5 (MAPK activated protein kinase 5)
- MCM3 (minichromosome maintenance complex component 3)
- TBC1D31 (TBC1 domain family member 31)
- TOP6BL (TOP6B like initiator of meiotic double strand breaks)
- NHP2 (NHP2 ribonucleoprotein)

Decreased expression (28):
LDHD, CDC20, FASTKD5, IARS2, THAP11, DNM1L, TLR4, KDM3A, C2CD5, ZNF586, FBXL12, CHMP4B, SUPV3L1, CASP7, IDH1, PTPRK, RGS2, RCOR3, ACAA1, HYOU1, WASHC4, HDAC4, RIOK3, LRIG2, MUTYH,
ZNF14, HNF4G, RLF
